# letrozole-4824

Organism: Homo sapiens
Source: Harmonizome dataset CMAP Signatures of Differentially Expressed Genes for Small Molecules
Set type: small molecule perturbation
Association: gene-small molecule associations by differential expression of gene following small molecule perturbation
Measurement: gene expression by microarray

Increased expression (100):
ACTL8, AHI1, AMPD1, ARF1, ARNT, ASPSCR1, ATP6V1A, BMP5, BRIP1, CABYR, CALU, CAPN7, CAPRIN1, CCNE2, CDK2, CHST11, CMAS, COMMD10, DCUN1D4, DDX3X, DGCR2, DPY19L1P1, DTNA, ELK1, ENO1,
FAS, FH, FKBP1A, GDI2, GULP1, HOXA4, HSF1, HSPA4, IDS, IFI6, IFT27, IL17RC, ITGA6, KCTD20, KLF3, KLF4, KRAS, LPIN1, LSS, MAP4K2, MGAT2, MLLT10, MST1, MTUS1, NADK,
NLE1, NOTCH2, NR3C1, NSD2, NUMA1, NXT2, OCRL, PARVA, PATZ1, PCNX1, PICALM, PIGO, POT1, PRIM2, PRP4K, R3HCC1L, RAB35, RFC3, RNF122, RRN3P1, SCAMP1, SCYL2, SEC23A, SGPP1, SLC7A1,
SMPD1, SOS2, SPAG9, SQLE, SRSF1, SSBP2, ST6GALNAC4, TAF9B, TBC1D5, TBL1XR1, TFDP1, TM2D1, TNFRSF10B, TOX4, TTC38, TUBGCP5, UTP18, VAMP3, WDR1, WNK1, WWOX, YIPF4, ZMYND11, ZNF589, ZNF609

Decreased expression (100):
- LAX1 (lymphocyte transmembrane adaptor 1)
- DAPP1 (dual adaptor of phosphotyrosine and 3-phosphoinositides 1)
- FLJ22184
- LZTS3 (leucine zipper tumor suppressor family member 3)
- SLC44A1 (solute carrier family 44 member 1)
- FARP2 (FERM, ARH/RhoGEF and pleckstrin domain protein 2)
- A4GALT (alpha 1,4-galactosyltransferase (P1PK blood group))
- RAB3IL1 (RAB3A interacting protein like 1)
- RIN2 (Ras and Rab interactor 2)
- LOXL3 (lysyl oxidase like 3)
- SCHIP1 (schwannomin interacting protein 1)
- CEP97 (centrosomal protein 97)
- KIF13A (kinesin family member 13A)
- SPIDR (scaffold protein involved in DNA repair)
- PPP1R9A (protein phosphatase 1 regulatory subunit 9A)
- LTBP2 (latent transforming growth factor beta binding protein 2)
- ROBO3 (roundabout guidance receptor 3)
- CPPED1 (calcineurin like phosphoesterase domain containing 1)
- RPL10L (ribosomal protein L10 like)
- TNFRSF13B (TNF receptor superfamily member 13B)
- GRPR (gastrin releasing peptide receptor)
- CNR2 (cannabinoid receptor 2)
- TPCN1 (two pore segment channel 1)
- MFGE8 (milk fat globule EGF and factor V/VIII domain containing)
- HIVEP3 (HIVEP zinc finger 3)
- SLC17A2 (solute carrier family 17 member 2)
- PIM1 (Pim-1 proto-oncogene, serine/threonine kinase)
- ZNF580 (zinc finger protein 580)
- ALPK1 (alpha kinase 1)
- KLF13 (KLF transcription factor 13)
- EDAR (ectodysplasin A receptor)
- CDON (cell adhesion associated, oncogene regulated)
- PIN1 (peptidylprolyl cis/trans isomerase, NIMA-interacting 1)
- UPK2 (uroplakin 2)
- RNF2 (ring finger protein 2)
- SLC5A5 (solute carrier family 5 member 5)
- DNAJC28 (DnaJ heat shock protein family (Hsp40) member C28)
- H4C4 (H4 clustered histone 4)
- KLHL29 (kelch like family member 29)
- FAM120C (family with sequence similarity 120 member C)
- SLC16A10 (solute carrier family 16 member 10)
- ZC3H3 (zinc finger CCCH-type containing 3)
- RPAP2 (RNA polymerase II associated protein 2)
- SLC34A2 (solute carrier family 34 member 2)
- IDI2-AS1 (IDI2 antisense RNA 1)
- NDUFAF5 (NADH:ubiquinone oxidoreductase complex assembly factor 5)
- JMJD4 (jumonji domain containing 4)
- TGFBRAP1 (transforming growth factor beta receptor associated protein 1)
- GTF2H3 (general transcription factor IIH subunit 3)
- RNF19A (ring finger protein 19A, RBR E3 ubiquitin protein ligase)
- MUC3B (mucin 3B, cell surface associated)
- RNF43 (ring finger protein 43)
- ZNF365 (zinc finger protein 365)
- C1orf105 (chromosome 1 open reading frame 105)
- KCTD17 (potassium channel tetramerization domain containing 17)
- H1-3 (H1.3 linker histone, cluster member)
- UBTD1 (ubiquitin domain containing 1)
- MPP3 (MAGUK p55 scaffold protein 3)
- ELOA2 (elongin A2)
- TCP10L3 (t-complex 10 like 3 (pseudogene))
- SCN1B (sodium voltage-gated channel beta subunit 1)
- EMSY (EMSY transcriptional repressor, BRCA2 interacting)
- NACA2 (nascent polypeptide associated complex subunit alpha 2)
- PRSS53 (serine protease 53)
- NUDT18 (nudix hydrolase 18)
- ENO2 (enolase 2)
- EMID1 (EMI domain containing 1)
- PCOTH (prostate and testis expressed opposite C1QTNF9B and MIPEP)
- GRTP1 (growth hormone regulated TBC protein 1)
- MTSS2 (MTSS I-BAR domain containing 2)
- ZNF721 (zinc finger protein 721)
- H2AC15 (H2A clustered histone 15)
- MBTD1 (mbt domain containing 1)
- CPED1 (cadherin like and PC-esterase domain containing 1)
- PLCB3 (phospholipase C beta 3)
- OLFML2A (olfactomedin like 2A)
- FAM131A (family with sequence similarity 131 member A)
- HMOX1 (heme oxygenase 1)
- ZNF134 (zinc finger protein 134)
- AFAP1 (actin filament associated protein 1)
- FBXO46 (F-box protein 46)
- GTF2A1 (general transcription factor IIA subunit 1)
- MRPL52 (mitochondrial ribosomal protein L52)
- FLJ21369
- ZNF747 (zinc finger protein 747)
- TLR5 (toll like receptor 5)
- MRPL41 (mitochondrial ribosomal protein L41)
- ACP3 (acid phosphatase 3)
- TNS2 (tensin 2)
- ERN2 (endoplasmic reticulum to nucleus signaling 2)
- FLCN (folliculin)
- LTC4S (leukotriene C4 synthase)
- TMEM212 (transmembrane protein 212)
- INO80D (INO80 complex subunit D)
- ERCC2 (ERCC excision repair 2, TFIIH core complex helicase subunit)
- LRP2 (LDL receptor related protein 2)
- C10orf95 (chromosome 10 open reading frame 95)
- SCGB2A2 (secretoglobin family 2A member 2)
- USB1 (U6 snRNA biogenesis phosphodiesterase 1)
- CORT (cortistatin)
